# Prestwick-1080-3878

Organism: Homo sapiens
Source: Harmonizome dataset CMAP Signatures of Differentially Expressed Genes for Small Molecules
Set type: small molecule perturbation
Association: gene-small molecule associations by differential expression of gene following small molecule perturbation
Measurement: gene expression by microarray

Increased expression (98):
KCNJ5, GRIK5, MACF1, COL1A1, ZCCHC4, SPOCK2, CRTC1, MAPK7, C11orf21, NR6A1, SIRT5, MED25, ELOVL5, TTLL7, EGR1, OLFML2A, IL1B, CCRL2, ROBO4, RDH5, GON4L, SLC2A11, KCNK12, ANKRD2, LHX1,
AHNAK, SARM1, ZNF235, SLC16A5, FOLH1, NR2F1, AK1, RAB3B, SHANK1, CRMP1, ZNF484, MX2, MINDY2, PAK6, RUNX1, FCMR, NDRG2, PTAFR, ITM2B, NCF4, ALCAM, XAF1, TMOD1, MOB3B, SCAPER,
NRF1, NR4A2, HDAC6, WDFY3, FGD1, EPN2, IL2, SAG, IL2RB, PDLIM5, ZSCAN12, CDH18, LRP12, HLA-DPA1, MAK, ICAM1, SLC17A7, TMEM158, SMYD2, EMID1, SFI1, APOBEC2, ASB1, SAMD4A, ALOXE3,
MGC2889, CLIC2, CUL2, RARA, GRK5, RAB40C, CAPN10, DNAJA4, GPR137, PTGS1, FBXO2, CPB1, RRBP1, DPF1, BHLHE41, MAP1A, PTGER2, RPH3A, PRX, FGFBP1, COBLL1, CREBBP, KLRG1

Decreased expression (97):
- RCN1 (reticulocalbin 1)
- NUPR1 (nuclear protein 1, transcriptional regulator)
- PLD2 (phospholipase D2)
- USP20 (ubiquitin specific peptidase 20)
- LRCH1 (leucine rich repeats and calponin homology domain containing 1)
- ANXA2P3 (annexin A2 pseudogene 3)
- SCGB2A2 (secretoglobin family 2A member 2)
- IQSEC2 (IQ motif and Sec7 domain ArfGEF 2)
- ING4 (inhibitor of growth family member 4)
- CHRNA6 (cholinergic receptor nicotinic alpha 6 subunit)
- ZNF574 (zinc finger protein 574)
- SPACA9 (sperm acrosome associated 9)
- SOAT2 (sterol O-acyltransferase 2)
- HSF4 (heat shock transcription factor 4)
- PDK1 (pyruvate dehydrogenase kinase 1)
- NPR3 (natriuretic peptide receptor 3)
- TICAM1 (TIR domain containing adaptor molecule 1)
- KRT15 (keratin 15)
- ZNF816 (zinc finger protein 816)
- ELL (elongation factor for RNA polymerase II)
- GBP2 (guanylate binding protein 2)
- FLT4 (fms related receptor tyrosine kinase 4)
- PLEKHA6 (pleckstrin homology domain containing A6)
- ARHGAP4 (Rho GTPase activating protein 4)
- KLF3 (KLF transcription factor 3)
- USP27X (ubiquitin specific peptidase 27 X-linked)
- SMARCD3 (SWI/SNF related BAF chromatin remodeling complex subunit D3)
- C14orf93 (chromosome 14 open reading frame 93)
- SDC3 (syndecan 3)
- H3C6 (H3 clustered histone 6)
- RTL10 (retrotransposon Gag like 10)
- GFI1 (growth factor independent 1 transcriptional repressor)
- ITM2C (integral membrane protein 2C)
- RASSF1 (Ras association domain family member 1)
- GSTM2 (glutathione S-transferase mu 2)
- CBL (Cbl proto-oncogene)
- CD3D (CD3 delta subunit of T-cell receptor complex)
- CD8A (CD8 subunit alpha)
- BMP4 (bone morphogenetic protein 4)
- PRSS53 (serine protease 53)
- FGL1 (fibrinogen like 1)
- MAST3 (microtubule associated serine/threonine kinase 3)
- CNR2 (cannabinoid receptor 2)
- CCNK (cyclin K)
- NOCT (nocturnin)
- TFDP3 (transcription factor Dp family member 3)
- PPT2 (palmitoyl-protein thioesterase 2)
- RAB3D (RAB3D, member RAS oncogene family)
- ALOX15 (arachidonate 15-lipoxygenase)
- LZTS3 (leucine zipper tumor suppressor family member 3)
- CTC1 (CST telomere replication complex component 1)
- ZBTB48 (zinc finger and BTB domain containing 48)
- UCN (urocortin)
- POLL (DNA polymerase lambda)
- SPTBN2 (spectrin beta, non-erythrocytic 2)
- MEFV (MEFV innate immunity regulator, pyrin)
- ACADS (acyl-CoA dehydrogenase short chain)
- P3H1 (prolyl 3-hydroxylase 1)
- LOC729164
- BCO1 (beta-carotene oxygenase 1)
- CD1A (CD1a molecule)
- PORCN (porcupine O-acyltransferase)
- ACTR8 (actin related protein 8)
- ZSWIM1 (zinc finger SWIM-type containing 1)
- NPPA (natriuretic peptide A)
- C5AR1 (complement C5a receptor 1)
- HMOX1 (heme oxygenase 1)
- SLC7A9 (solute carrier family 7 member 9)
- GPR143 (G protein-coupled receptor 143)
- IDI2-AS1 (IDI2 antisense RNA 1)
- UPP1 (uridine phosphorylase 1)
- PLEKHF1 (pleckstrin homology and FYVE domain containing 1)
- ATP8B2 (ATPase phospholipid transporting 8B2)
- TSPAN9 (tetraspanin 9)
- IL12RB1 (interleukin 12 receptor subunit beta 1)
- FLJ11710
- BBC3 (BCL2 binding component 3)
- OSMR (oncostatin M receptor)
- FARP2 (FERM, ARH/RhoGEF and pleckstrin domain protein 2)
- SLC22A14 (solute carrier family 22 member 14)
- USB1 (U6 snRNA biogenesis phosphodiesterase 1)
- CLCN2 (chloride voltage-gated channel 2)
- ARHGEF17 (Rho guanine nucleotide exchange factor 17)
- MRPL52 (mitochondrial ribosomal protein L52)
- PCDHGA8 (protocadherin gamma subfamily A, 8)
- BST2 (bone marrow stromal cell antigen 2)
- UNC119 (unc-119 lipid binding chaperone)
- NPTX1 (neuronal pentraxin 1)
- LYL1 (LYL1 basic helix-loop-helix family member)
- DLL3 (delta like canonical Notch ligand 3)
- CTSF (cathepsin F)
- CDC42EP1 (CDC42 effector protein 1)
- GCNT2 (glucosaminyl (N-acetyl) transferase 2 (I blood group))
- BICDL1 (BICD family like cargo adaptor 1)
- HTR1E (5-hydroxytryptamine receptor 1E)
- USP19 (ubiquitin specific peptidase 19)
- FGF13 (fibroblast growth factor 13)
